# Col4A3-Knockout Alport Mir-21 Weeks GSE62294 1

Organism: Mus musculus
Source: Enrichr library RNAseq Automatic GEO Signatures Mouse
Set type: genes differentially expressed between conditions of a GEO RNA-seq study

Up-regulated or higher (250):
Axl, Apoe, Ang, Gm18776, Aldh1a2, Ly86, Smoc2, Prune2, Fgfbp1, C7, Arpc1b, Slamf8, Mrip-ps, GM15662, Siglece, Aldh1a1, Lcp1, Ifitm1, Tnfsf8, Pld4, Csf2rb, C3, Hs3st6, Sox8, Smyd1,
Sphk1, AB124611, Lcn2, Bin2, Rgs10, Clec4a2, Ms4a7, Inhbb, Tmt1a2, Cd300ld3, Anxa2, Gpr18, Ccl11, Dio3, Slc10a6, Ccn3, Ifi202b, Uchl1, Cyp2d12, C1s1, Cd14, Sfxn3, Basp1, Ajap1, Gm9732,
Cd83, Pros1, Il18r1, Gcsam, Rassf4, Tnfaip3, Clca3a1, Birc3, Bcl2a1a, Art4, Pxdc1, Ccr2, Hck, Klf15, Fcer1g, Rhou, Csmd1, Coro1a, Egr1, P2ry10, Pcdhb13, Pdgfrl, Ccl9, Mpeg1, Gm10052,
Lsp1, Lyz2, Trpv6, Hebp1, Adamtsl5, Gjb1, Clec4a1, Sulf1, Ctss, Ifitm3, Bex4, Tgfbi, Agpat4, Cd68, Vcam1, Cd52, Tmem50a, Apoc1, Fga, Acp3, Sla, Cxcl1, Col12a1, Tmem54, Kcnc2,
Cpne7, Gm8122, Scg5, Dkk3, Lgi2, Lrat, Ifi27l2a, Chst12, Cdkn1c, Lgals3, Slc22a3, Mmp12, Ccl6, Kirrel2, Bex1, S1pr4, C1qtnf5, Ccn2, Ank, Fyb1, AI607873, Slfn2, Npy6r, Dsel, Sdc1,
Mgp, Pea15a, Ear2, C1qb, Insig1, Tspan2, Ccl5, Cd72, Rasgef1a, Spi1, Serpina3n, Nckap1l, Angptl3, Ccdc88b, Osmr, Dcn, Fpr2, Ms4a6c, Itgax, Tlr8, Timp1, Rac2, Gid4, Kcnn4, Sting1,
Serpinb6a, Rnase4, Ctdsp2, Scn7a, C3ar1, S100a6, Ubd, Rnf167, Maff, Fcrl2, Ifi211, Serpine1, Efhd2, Lars2, Kcnt2, Rhbdl3, Ms4a6b, Fgb, Hspb8, Egr2, Foxo4, Adamtsl2, Ms4a4c, Itgam, Oas1a,
Il1rl2, Mxra7, Vim, Ankrd1, Alox5ap, Wfdc17, Dapp1, Lrrc25, Serpina10, Laptm5, Nfkbiz, Anxa3, Gm4841, Gabrp, Clec4a3, Lox, Gna15, Bmp6, Krt20, Fpr1, Serpind1, Gpr141, Vav1, Ctsc, Dpt,
Socs3, Aplp1, Fxyd5, Plac8, Cp, Ccl2, Kcnmb1, Icam1, Taf7, Gpr31b, Dnase2a, Pik3cd, Mif, Slc2a10, Abca1, Adgre1, Pik3r5, Nes, Igdcc4, Cybb, C1qa, Gm3883, Tagln, Eif4ebp1, Serpinb6b,
Aoc1, Ltbp2, Lum, Cd44, Cygb, Spn, Fgg, Prrt1b, Arhgap9, BB014433, Pim1, Ablim3, Anxa1, Ms4a6d, Gabra4, Plekho1, Ncf4, Rgs16, Irak3, Cyp2c23, Fosl2, Kcnf1, Ighm, Cd300a, Slco4c1

Down-regulated or lower (250):
1110032F04Rik, 2300002M23Rik, 6030458C11Rik, A630076J17Rik, A730049H05Rik, Aars2, Abhd18, Abhd2, Ackr3, Acly, Acmsd, Adamts15, Ahcyl2, Akr1c18, Alas2, Aldh3b3, Ankrd35, Anks4b, Anpep, Apln, Apoo-ps, Arhgap26, Arhgap32, Atg5, Atp12a,
Atp6v0a1, Atp6v1a, Atxn7l2, Azin1, B3galt5, B4galt5, Bcl6b, Bend5, Best1, Bmerb1, Btnl9, C8a, Ca12, Cpb2, Ccar1, Ccdc51, CCL21C, Ccser1, Cd164, Cdh20, Cdkl2, Chd3, Chd9, Chrna4, Clec16a,
Cmtm4, Col27a1, Col4a3, Cspp1, Ctxn3, Dcun1d2, Defb29, Dffa, Dhcr24, Cit, Diaph3, Echdc1, Ect2, Eif4g3, Elavl1, Enpep, Enpp6, Eogt, Eps8, Espn, Fads1, Far1, Fbf1, Flg, Fsip1,
Gabrb3, Gbf1, Gclc, Gclm, Gcnt1, Gjb2, Gm12033, Gm12537, Gm13340, Gm13341, Gm17709, GM21750, Gm3222, Gm3373, Gm37988, Gm38392, Gm5424, Gm6741, Gm7889, Gm7993, Golt1b, Gpc4, Gpd2, Gria3, H4c9,
Hapln1, Hba-a1, Hba-a2, Hbb-bs, Hbb-bt, Hdac6, Hmgcll1, Hmgcr, Hmgcs1, Hnf1b, Hps5, Hsd17b12, Hsd17b7, Htt, Idi1, Ifitm7, Igsf11, Il17f, Il1rap, Jam3, Keg1, Kif9, Kl, Kpna2rt, Krt10,
Lamtor5, Larp4b, Lbr, Lman2l, Lpar3, Lrrc3b, Ly6a, Map3k15, Map3k7cl, Mapk1ip1l, Mark2, Med14, Mep1b, Mfap1b, Mfhas1, Mfsd2a, Miga1, Miox, Mipep, Mlec, Mmp13, Mplkip, Mpp7, Mpst, Mpv17l,
Mrpl22, Mrpl48-ps, mt-Atp8, mt-Nd5, mt-Nd6, Mtrnr2l7, Mtus1, Myo5a, Naa40, Nceh1, Nek7, Nelfa, Nod2, Nsdhl, Odc1, Oga, Paqr9, Pdss1, Pfn4, Pgk1-rs7, Pnpla3, Ppm1e, Ppm1l, Prnd, Prok1,
Qrsl1, R3hdm1, Rbpms2, Rbsn, Rgl1, Rnf138, Rnf24, Rogdi, Rps6kl1, Rrp12, Rwdd2b, S2bpcox16, Samd9l, Satb2, Sec23b, Slc16a14, Slc16a4, Slc18b1, Slc1a1, Slc1a4, Slc22a19, Slc22a7, Slc25a19, Slc25a40, Slc26a6,
Slc35b4, Slc39a14, Slc52a3, Slc5a2, Slc6a15, Slc9a8, Slc9d1, Slco1a6, Snrpa, Snx3, Acat2, Spag5, Spata31e3, Stxbp4, Synj1, Tdp2, Tdrp, Tet2, Thada, Tmem109, Tmem144, Tmem169, Tmem178b, Tmem69, Tmlhe,
Top1, Tpgs2, Trabd2b, Trappc13, Trim35, Trp53inp2, Trpv4, Tsg101-ps, Tspan3, Tstd2, Tubg1, Tyw3, Ubap2, Ube2v2, Ugt2b5, Ush1c, Vdr, Vma21, Wasf3, Xpo1, Xylt1, Yars1, Zfhx2, Zfp239, Zswim5

Study: GSE62294
